Organism: Homo sapiens
Source: Harmonizome dataset Carcinogenome Chemical Perturbation Carcinogenicity Signatures
Set type: small molecule perturbation
Association: gene-small molecule perturbation associations by differential expression of gene following small molecule perturbation
Measurement: gene expression by L1000 assay

Increased expression (26):
- LCN2 (lipocalin 2)
- P4HTM (prolyl 4-hydroxylase, transmembrane)
- UBQLN2 (ubiquilin 2)
- INPP4B (inositol polyphosphate-4-phosphatase type II B)
- IKBKE (inhibitor of nuclear factor kappa B kinase subunit epsilon)
- STIMATE (STIM activating enhancer)
- CXCL2 (C-X-C motif chemokine ligand 2)
- NUDT9 (nudix hydrolase 9)
- PFKL (phosphofructokinase, liver type)
- MAP7 (microtubule associated protein 7)
- CCL2 (C-C motif chemokine ligand 2)
- PRKCH (protein kinase C eta)
- CBR3 (carbonyl reductase 3)
- BAMBI (BMP and activin membrane bound inhibitor)
- COL11A1 (collagen type XI alpha 1 chain)
- MAPKAPK5 (MAPK activated protein kinase 5)
- MCM3 (minichromosome maintenance complex component 3)
- KLHL9 (kelch like family member 9)
- ADAT1 (adenosine deaminase tRNA specific 1)
- HLA-DRA (major histocompatibility complex, class II, DR alpha)
- S100A1 (S100 calcium binding protein A1)
- GPATCH8 (G-patch domain containing 8)
- PITPNM1 (phosphatidylinositol transfer protein membrane associated 1)
- CCNF (cyclin F)
- STT3A (STT3 oligosaccharyltransferase complex catalytic subunit A)
- TULP4 (TUB like protein 4)

Decreased expression (37):
- DNAJA3 (DnaJ heat shock protein family (Hsp40) member A3)
- IARS2 (isoleucyl-tRNA synthetase 2, mitochondrial)
- FBXL12 (F-box and leucine rich repeat protein 12)
- ST6GALNAC2 (ST6 N-acetylgalactosaminide alpha-2,6-sialyltransferase 2)
- GDF15 (growth differentiation factor 15)
- VAT1 (vesicle amine transport 1)
- CCNB2 (cyclin B2)
- DHRS7 (dehydrogenase/reductase 7)
- RPS5 (ribosomal protein S5)
- PCNA (proliferating cell nuclear antigen)
- GNAS (GNAS complex locus)
- ACAA1 (acetyl-CoA acyltransferase 1)
- OXA1L (OXA1L mitochondrial inner membrane insertase)
- TCF12 (transcription factor 12)
- TBCA (tubulin folding cofactor A)
- LSM5 (LSM5 homolog, U6 small nuclear RNA and mRNA degradation associated)
- ZNF623 (zinc finger protein 623)
- AICDA (activation induced cytidine deaminase)
- FGF7 (fibroblast growth factor 7)
- ROS1 (ROS proto-oncogene 1, receptor tyrosine kinase)
- CCDC102B (coiled-coil domain containing 102B)
- PREX2 (phosphatidylinositol-3,4,5-trisphosphate dependent Rac exchange factor 2)
- WASHC4 (WASH complex subunit 4)
- NIF3L1 (NGG1 interacting factor 3 like 1)
- AQP9 (aquaporin 9)
- TAS2R9 (taste 2 receptor member 9)
- MAGEC3 (MAGE family member C3)
- PF4V1 (platelet factor 4 variant 1)
- PHB2 (prohibitin 2)
- WRNIP1 (WRN helicase interacting protein 1)
- SCN11A (sodium voltage-gated channel alpha subunit 11)
- ARHGAP12 (Rho GTPase activating protein 12)
- HCN4 (hyperpolarization activated cyclic nucleotide gated potassium channel 4)
- ACP3 (acid phosphatase 3)
- SIRT4 (sirtuin 4)
- FUCA1 (alpha-L-fucosidase 1)
- OR7A10 (olfactory receptor family 7 subfamily A member 10)

Gene set: CRCGN011_HEPG2_24H:O17
tributyl phosphate 2.48 um perturbation at 24 h in HEPG2 (Carcinogenome)
